Organism: Mus musculus
Source: Enrichr library SysMyo Muscle Gene Sets
Set type: genes differentially expressed in disease samples or models against controls
Resource: http://sys-myo.rhcloud.com/

Down-regulated or lower (196):
Abcc1, Adgrl1, Adgrl2, AIM1, Aldh1l2, Alox5ap, Angptl2, Apln, Arhgap11a, Arxes2, Atad2, Avpr1a, Bend6, Bex3, Blvrb, Ca13, Ca2, Card19, Ccnd1, Cd109, Cd24a, Cda, Cdc25b, Cdc7, Cdca7l,
Cdk18, Cdr2l, Cela1, Celf4, Cenpp, Cep192, Chst1, Cish, Cited2, Ckap2, Clmp, Cln6, Cmtm7, Cnpy4, Cobll1, Cpap, Cpne2, Cspg4, Dab2, Dcxr, Ddr2, Dlx1, Dnmt1, Dpysl3, Dram1,
E2f7, Ebf1, Echs1, Eci2, Efemp1, Elovl6, Emb, Emilin2, Enc1, Eno2, Epb41l3, Ets2, F3, Fam20c, Fmod, Foxc1, Foxm1, Foxred2, Fxyd5, G6pdx, Gas2l3, Gins2, Gng2, Gstm1, H1f0,
Hacd4, Haus1, Hirip3, Hjurp, Hoxa11, Hscb, Id1, Id2, Ier2, Il1rn, Junb, Kazald1, Kif11, Kif21a, Klf7, Kntc1, Lgals9, Lgr4, Lig1, Loxl3, Lrrc8c, Ly6a, Manba, Mcm2, Mcm4,
Hgf, Mgarp, Mgl2, Mgst2, Mpzl1, Msh6, Myo5a, Ncapg2, Ncaph, Ndc80, Nipa1, Npr3, Nr4a2, Nrm, Nrn1, Olfml3, Optn, Id3, P4ha3, P4htm, Parvb, Pcbp3, Pck2, Pde3b, Pdgfra,
Plpp3, Pola1, Pole, Ppp3ca, Prdx5, Prkg2, Psip1, Pgf, Ptgr3, Pwwp3b, Pxylp1, Rab13, Rab23, Rad50, Ranbp3l, Rbl1, Reck, Rgs4, Rhoc, Rpa1, Sall2, Sash1, Sdc3, Septin8, Sertad2,
Shroom4, Rfc1, Slc1a3, Slc1a4, Slc25a37, Slc38a6, Slc43a3, Slc48a1, Smad6, Smarca2, Smyd4, Snai2, Snx24, Spc24, Stbd1, Steap2, Sulf2, Tafa5, Tbl1xr1, Tifa, Timp3, Tk1, Tmeff1, Tmem268, Tmem37,
Tnfaip2, Tpi1, Tpst1, Tpx2, Trib3, Trim37, Trps1, Tstd3, Tubb5, Tubgcp2, Uhrf1, Unc5b, Vegfb, Wdhd1, Wee1, Zfand4, Zfhx3, Zfp365, Zfp503, Zfpm2, Zim1

Gene set: MGS1094 Murine C2C12 myotube 9h diff v 0h diff GSE16992
Study: GSE16992
